CRCGN016_MCF10A.WT.HP_24H:M06
Homo sapiens, Harmonizome dataset Carcinogenome Chemical Perturbation Carcinogenicity Signatures

bis(chloromethyl) ether 11.14 um perturbation at 24 h in MCF10A.WT.HP (Carcinogenome)

Set type: small molecule perturbation
Association: gene-small molecule perturbation associations by differential expression of gene following small molecule perturbation
Measurement: gene expression by L1000 assay

Increased expression (12):
GNAI1 HBA1 POLE2 COMP EDEM1 SPAG4 WIF1 KCTD5 HBB UGDH STX4 GPC1

Decreased expression (9):
- AKR7A2 (aldo-keto reductase family 7 member A2)
- JMJD6 (jumonji domain containing 6, arginine demethylase and lysine hydroxylase)
- TARBP1 (tRNA guanosine 2 -O-methyltransferase TARBP1)
- PCNA (proliferating cell nuclear antigen)
- HSPA8 (heat shock protein family A (Hsp70) member 8)
- OXA1L (OXA1L mitochondrial inner membrane insertase)
- RXYLT1 (ribitol xylosyltransferase 1)
- SUSD6 (sushi domain containing 6)
- KRT14 (keratin 14)
